# Idarubicin (hydrochloride)_HCT15

Organism: Homo sapiens
Source: Harmonizome dataset Tahoe Therapeutics Tahoe 100M Perturbation Atlas
Set type: drug perturbation
Association: gene-drug perturbation associations by differential expression of gene following drug perturbation
Measurement: gene expression by RNA-seq

Idarubicin (hydrochloride) perturbation in HCT15 cell line (Tahoe Therapeutics)

Increased expression (100):
RPS6, GAPDH, GOLGA4, RPS2, SRRM2, AKAP9, PRRC2C, EIF3A, EEF2, FTH1, TPM3, WNK1, PABPC1, BRD2, TMF1, RPL4, KTN1, BRD4, HLA-B, EIF5B, SRRM1, NOP58, RPS12, HSP90B1, EZR,
SRP54, EEF1A1, SET, HSPA8, HSP90AB1, TTC3, NPM1, BAZ2A, PRRC2B, KIF5B, TJP1, RBM39, TUBA1B, PRP4K, SEC16A, EIF1, PCBP2, CLEC16A, JUN, SUPT16H, HMGN2, SLK, PPP1R15A, NSD3, TAC4,
YBX3, PAPOLA, SUCO, BCLAF1, BOD1L1, RTN4, TLN1, ITSN2, SON, SRPK2, MKI67, PNN, TXNRD1, RPL3, ZFAND3, PGAM4, STAT1, AKAP12, DDX18, CCDC186, NFE2L1, GPR107, YBX1, SPTY2D1, PRKRIP1,
P4HB, IL6ST, RBM25, LMTK2, ZC3HAV1, SUPT5H, SMARCA5, CLU, VIM, PPP2R2A, RRBP1, TNRC6A, ATAD2, EIF5, PARP14, EIF4H, FANCI, ARID1A, SMAD4, EIF4G1, SEC62, ASAP1, FTL, RAB7A, MDM2

Decreased expression (100):
- FAT1 (FAT atypical cadherin 1)
- AHNAK (AHNAK nucleoprotein)
- NDRG1 (N-myc downstream regulated 1)
- INTS6 (integrator complex subunit 6)
- PTMA (prothymosin alpha)
- HNRNPA2B1 (heterogeneous nuclear ribonucleoprotein A2/B1)
- GBE1 (1,4-alpha-glucan branching enzyme 1)
- SERINC5 (serine incorporator 5)
- PATJ (PATJ crumbs cell polarity complex component)
- ERRFI1 (ERBB receptor feedback inhibitor 1)
- PRELID2 (PRELI domain containing 2)
- TMSB10 (thymosin beta 10)
- SLC2A3 (solute carrier family 2 member 3)
- TBC1D22A (TBC1 domain family member 22A)
- PKM (pyruvate kinase M1/2)
- KRT18 (keratin 18)
- VCL (vinculin)
- RAD51B (RAD51 paralog B)
- NFAT5 (nuclear factor of activated T cells 5)
- SCD (stearoyl-CoA desaturase)
- TPM4 (tropomyosin 4)
- MCL1 (MCL1 apoptosis regulator, BCL2 family member)
- FHIT (fragile histidine triad diadenosine triphosphatase)
- CTBP2 (C-terminal binding protein 2)
- LDHA (lactate dehydrogenase A)
- PGK1 (phosphoglycerate kinase 1)
- LPP (LIM domain containing preferred translocation partner in lipoma)
- AGAP1 (ArfGAP with GTPase domain, ankyrin repeat and PH domain 1)
- ERO1A (endoplasmic reticulum oxidoreductase 1 alpha)
- IMMP2L (inner mitochondrial membrane peptidase subunit 2)
- MGAT5 (alpha-1,6-mannosylglycoprotein 6-beta-N-acetylglucosaminyltransferase)
- KRT8 (keratin 8)
- KRT19 (keratin 19)
- KDM4C (lysine demethylase 4C)
- ENO1 (enolase 1)
- RBPJ (recombination signal binding protein for immunoglobulin kappa J region)
- FRAS1 (Fraser extracellular matrix complex subunit 1)
- CADPS (calcium dependent secretion activator)
- SLC38A2 (solute carrier family 38 member 2)
- CEMIP2 (cell migration inducing hyaluronidase 2)
- DLG1 (discs large MAGUK scaffold protein 1)
- SPDYA (speedy/RINGO cell cycle regulator family member A)
- MSI2 (musashi RNA binding protein 2)
- RPS24 (ribosomal protein S24)
- MBD5 (methyl-CpG binding domain protein 5)
- TPT1 (tumor protein, translationally-controlled 1)
- UBE2E2 (ubiquitin conjugating enzyme E2 E2)
- RPL35A (ribosomal protein L35a)
- WWOX (WW domain containing oxidoreductase)
- SLC12A2 (solute carrier family 12 member 2)
- APOLD1 (apolipoprotein L domain containing 1)
- AEBP2 (AE binding protein 2)
- EXOC4 (exocyst complex component 4)
- SPTBN1 (spectrin beta, non-erythrocytic 1)
- SLC5A3 (solute carrier family 5 member 3)
- HOMER1 (homer scaffold protein 1)
- SNX14 (sorting nexin 14)
- SLCO1B3-SLCO1B7 (SLCO1B3-SLCO1B7 readthrough)
- ANK3 (ankyrin 3)
- MEF2A (myocyte enhancer factor 2A)
- MYOF (myoferlin)
- SLCO1B3 (solute carrier organic anion transporter family member 1B3)
- SBF2 (SET binding factor 2)
- CACNB4 (calcium voltage-gated channel auxiliary subunit beta 4)
- CENPF (centromere protein F)
- BACE2 (beta-secretase 2)
- KDM7A (lysine demethylase 7A)
- NF1 (neurofibromin 1)
- KDM4B (lysine demethylase 4B)
- RERE (arginine-glutamic acid dipeptide repeats)
- MKLN1 (muskelin 1)
- DYNC2I1 (dynein 2 intermediate chain 1)
- TEAD1 (TEA domain transcription factor 1)
- MRPS6 (mitochondrial ribosomal protein S6)
- HMGA2 (high mobility group AT-hook 2)
- LRRC23 (leucine rich repeat containing 23)
- LRBA (LPS responsive beige-like anchor protein)
- ZSWIM6 (zinc finger SWIM-type containing 6)
- ASPH (aspartate beta-hydroxylase)
- FLNB (filamin B)
- SPTAN1 (spectrin alpha, non-erythrocytic 1)
- PLOD2 (procollagen-lysine,2-oxoglutarate 5-dioxygenase 2)
- PIK3R3 (phosphoinositide-3-kinase regulatory subunit 3)
- SLC2A1 (solute carrier family 2 member 1)
- SECISBP2 (SECIS binding protein 2)
- HNRNPU (heterogeneous nuclear ribonucleoprotein U)
- ADD1 (adducin 1)
- HOXB3 (homeobox B3)
- EPCAM (epithelial cell adhesion molecule)
- GNB1 (G protein subunit beta 1)
- HSPD1 (heat shock protein family D (Hsp60) member 1)
- DENND1A (DENN domain containing 1A)
- DIAPH2 (diaphanous related formin 2)
- PTK2 (protein tyrosine kinase 2)
- ASPM (assembly factor for spindle microtubules)
- FDPS (farnesyl diphosphate synthase)
- PALD1 (phosphatase domain containing paladin 1)
- PHLDA1 (pleckstrin homology like domain family A member 1)
- MYO1E (myosin IE)
- CANX (calnexin)
